# AVPR1A

Organism: Homo sapiens
Source: Harmonizome dataset LINCS L1000 CMAP CRISPR Knockout Consensus Signatures
Set type: gene perturbation
Association: gene-gene associations by differential expression of gene A following perturbation of gene B
Measurement: gene expression by L1000 assay

arginine vasopressin receptor 1A. The protein encoded by this gene acts as receptor for arginine vasopressin. This receptor belongs to the subfamily of G-protein coupled receptors which includes AVPR1B, V2R and OXT receptors. Its activity is mediated by G proteins which stimulate a phosphatidylinositol-calcium second messenger system. The receptor mediates cell contraction and proliferation, platelet aggregation, release of coagulation factor and glycogenolysis. [provided by RefSeq, Jul 2008] (NCBI Entrez Gene Database, 552)

Increased expression (250):
HS2ST1, LTF, SLC47A1, FABP7, HERPUD1, GABRP, TMEM158, COPS7A, MMP12, TACSTD2, CD74, GJA1, TRIB2, KRT5, CDH3, MMP7, A2M, ACP3, SLC5A6, SRC, AKT3, KRT6A, PITX3, LPAR6, SELL,
DIRAS3, VLDLR, ALDH1A1, OLFM4, CAPN3, PPM1H, CSTA, NME4, LGR5, LYZ, DKK1, P3H2, CD2, RNASE6, FGR, RARRES1, COL6A3, RAD23B, COG7, ENO2, SV2A, PADI2, IL2RG, CEACAM1, LXN,
CLEC5A, SERPINA1, TNFSF10, CTSH, PARM1, RGS4, TARP, BPI, ACSM3, KLK3, COCH, DLK1, GZMK, CCL5, RPA2, CD3E, GUCY2C, ATP6V0E2, CD48, MARCKS, CEACAM8, DCT, GREB1, LCP1, SLC15A2,
PRG2, CDH1, FHOD3, S100A7, EMX2, IGFBP4, CEMIP, KRT15, SERPINE2, RUBCNL, PHB2, TYRP1, FCN1, GPR65, ARHGDIB, NEDD9, ALOX5AP, FCER1A, SLC2A3, HOXB13, PKP1, SMAGP, SLC17A3, HLA-DOB, KLK2,
TARBP1, RCAN1, CD59, MICAL2, EPHA4, CCNB1IP1, ACP6, WFDC2, RNPS1, MMP8, CREB3L1, ERAP2, BCL2A1, CLDN8, SFTPA2, PACSIN3, MYBPC1, BCL11B, STEAP1, TCEAL1, LCK, PMEL, TCN1, GALNT12, HBD,
CRYBG1, RAPGEFL1, IPCEF1, COL1A2, APOBEC3B, PSIP1, POSTN, AP3M2, MS4A1, SSX2IP, RGS10, CD8A, SLC4A4, SPARC, CS, SRPRA, SFTPD, SLC17A1, ST3GAL6, NECAP1, GYPC, KAT7, PRKCA, ACSL5, SVIL,
SLCO4C1, LGALS13, KRT13, TMPRSS2, IKBKE, CLTC, HLA-DRA, PECR, CALB2, NPY, R3HDM2, CHI3L2, GCA, IDO1, SIDT1, IPO13, PRAME, HLA-DRB1, RAB15, ARFGAP3, S100A8, TSPYL5, FAM234B, NUSAP1, PIP5K1B,
GAD1, RPL36, MGAM, HLA-DQA1, CPA3, MAP2K6, NIBAN1, ELF5, TBC1D4, RERE, SCN3A, RLN1, WFDC1, DPYD, SERPINB2, CD3D, PTPN22, AMD1, GSAP, PAK1, CKAP4, PRKCH, PRC1, DEFA4, RAB27A,
CNR1, CHAC1, ACTN1, PLBD1, BAMBI, SERPINF1, ACTA2, BASP1, NRIP3, QPCT, LBH, NR2F2, GZMA, CNN3, CHPT1, R3HDM1, EIF4B, SRPX, FOXA2, NKX3-1, OCRL, B4GALT4, APBA2, MAL, KCNN4,
ATP8B4, RPS6KC1, GLO1, CD207, CD177, HLA-DPA1, TYR, ARHGAP26, FGFR3, BCL2, TFEB, LMNB2, CXCL9, COLGALT2, HLA-F-AS1, MED22, RPIA, NDRG2, CEP15, FERMT1, HOMER2, TFCP2L1, KRT1, PIGR, AK4

Decreased expression (248):
FIS1 CLU SSBP2 ISG15 ADIRF ASS1 HSPA1A GPX3 BST2 CHIC2 ACKR3 SLC38A1 SCGB2A2 CPT1A CRABP2 PDZD2 IFIT1 PLAAT3 SGCE COL14A1 G0S2 FABP4 BMP2 ZNHIT1 MGLL
MAGEA1 MAGEA3 CFH CFD EVA1B EGR1 CPE MFAP5 MX1 IFI6 HSPB8 CLEC3B ARHGAP29 MXD4 CRIP1 KLK5 ETS2 ZBED2 STIP1 CFB UCP2 ADAMTS5 GOLGA8A SPON1 ZNF423
FIP1L1 DSE MIR22HG PDGFRL RYBP TWIST1 CDKN1A PDCD6 TENT5A MN1 AREG HOXC6 PCK1 SST STAT3 TMPRSS4 DDX3X SERPING1 KLF6 CLIC5 GAREM1 FILIP1L SLPI GREM1 GPR137B
GBA1LP ADA EEF1A2 ABHD3 SOX4 RAB9A ID1 PALLD HSPA4L HMOX1 CSRP2 STK26 TSPAN13 AMDHD2 TES DEFB1 EHHADH RHOD MEOX1 LAMA2 IRF7 HMGCS1 PEG10 SLIT2 SDC2
EFNA1 MT1E IGF2BP3 GAS6 CREB1 PFKFB3 MMP3 ZKSCAN1 BIK DCN CCNG2 IGFBP2 DAAM2 MAEA SCAF11 NIT1 FOXD1 CRP NBEA LYPD1 VAMP8 GUSBP3 METRN ID2 DDA1
MMD TAC1 RARRES2 FTH1 ADH1B SCG5 TAGLN2 POP7 PEX2 ZNF165 GOLM1 LPCAT1 KRT18 FGB S100A14 KMT5B CARD10 CP VPS72 SOWAHC MAFB MDK TAX1BP3 PNN MRPS30
CXCR4 POLDIP2 BLNK TNNT1 MXI1 AKAP8L GADD45A ALDOB MCL1 WSB1 PDE10A C14orf132 SPINK1 PDE2A LY6E CSK DMTF1 PROCR RNASE1 HOXC10 HSD17B2 GUK1 FZD2 MMP2 GULP1
OGN PLXNB2 SLCO4A1 CRYAB CRYBG3 PCDH17 PAFAH1B1 MAGEA12 HOXB2 PELI1 S100A4 TXLNA ARPC1B EML1 ASPN PAIP1 POGLUT2 ARL4A IER5 GNG11 ANO1 TMEM70 OAS3 GABARAPL2 TM4SF4
FBXL12 EZR SLC12A2 CSNK1A1 IRF9 WBP1L UPP1 SLC2A6 FAM13B RGS5 NAT1 IFI35 PDGFD POLR2J GUCY1A1 PDGFRA RBM5 RSAD2 HSPA6 RUFY2 TRAM1 FCHO1 TNFRSF10B RABAC1 RND3
ANKLE2 HOXC4 REEP1 ALB SYBU PXDN SAP30 PNMA1 GEM IFI44L EFHD1 NFKBIA CDKN1C WASL WT1 LRRFIP1 QPRT IL6 CXCL2 MEIS1 SRPK2 MFAP4 AZGP1

Link: https://ncbi.nlm.nih.gov/gene/552
